Organism: Homo sapiens
Source: Enrichr library RummaGEO DrugPerturbations 2025
Set type: genes differentially expressed after treatment with a drug or compound
Resource: https://rummageo.com/

Up-regulated or higher (869):
AAMP, AATF, ABCD1, ABCF1, ABCF3, ABHD3, ACD, AEN, AGAP2, AIRIM, AKIRIN1, AKR1B1, ALAS1, ANKRD22, ANLN, ANP32E, AOC2, AOX1, AP1S2, AP3M2, AP5B1, APBA3, APEX2, APOBEC3B, APOBEC3C,
APOL2, ARG2, ARHGAP11A, ARHGDIB, ARL14, ARL5B, ARL6IP1, ARRB2, ARRDC3, ASF1B, ATAD2, ATAD5, ATF5, AUNIP, AURKA, AURKB, B4GALT3, B4GALT5, BAG5, BCL2L1, BCL2L12, BICD1, BIRC3, BIRC5, BLACAT1,
BLM, BLOC1S3, BMAL2, BNIP3, BRCA2, BRD8, BRF2, BRSK1, BTG1, BTN2A1, BTN2A2, BUB1, BUB1B, BUD23, C11orf68, C19orf25, C19orf47, C1orf116, C1orf216, C2CD2L, C2orf69, C4orf46, C5orf15, C9orf152, C9orf40,
CACYBP, CASC3, CBARP, CBLL1, CBX1, CBX3, CCDC112, CCDC117, CCDC137, CCDC142, CCDC150, CCDC77, CCHCR1, CCL26, CCL3L1, CCNA2, CCNB1, CCNB2, CCND3, CCNE2, CCNG1, CCP110, CCRL2, CCSAP, CD274,
CDC20, CDC25A, CDC25C, CDC26, CDC34, CDC45, CDC6, CDCA2, CDCA3, CDCA4, CDCA5, CDCA8, CDK1, CDK2, CDK5R1, CDK7, CDKN2C, CDKN2D, CDPF1, CDR2, CDT1, CEACAM1, CENATAC, CENPA, CENPK,
CENPL, CENPN, CENPO, CENPQ, CENPU, CENPW, CEP135, CEP152, CEP55, CEP76, CEP78, CFL2, CGAS, CHAF1A, CHEK1, CHEK2, CHML, CHMP4B, CHUK, CIP2A, CITED2, CKAP2, CKAP2L, CKLF, CLDN3,
CLDN4, CLPX, CLSPN, CLTRN, CLU, CMTM3, COA7, COL22A1, COL9A3, COQ10B, CPAP, CRABP2, CRB3, CRTC2, CRY1, CRYGC, CSF2, CSNK2A2, CSRP1, CSRP2, CXorf38, CXorf49B, CYB5D1, CYP11A1, CYP26B1,
CYP2S1, DAGLB, DAPK3, DAXX, DBF4, DBF4B, DBN1, DBNDD1, DBR1, DCAF15, DCK, DCLRE1B, DCLRE1C, DCP1A, DCP2, DDIAS, DDRGK1, DDX23, DDX52, DDX60, DEDD2, DENND1C, DEPDC1B, DHDDS, DHX30,
DHX34, DHX58, DLL4, DNA2, DNAJB5, DNAJC14, DNAJC2, DNAJC25, DNAJC9, DOLK, DONSON, DPF2, DPM2, DR1, DSCC1, DSN1, DTL, DUSP4, DUSP5, E2F1, E2F2, E2F3, E2F7, E2F8, EAF1,
ECM1, ECT2, EED, EHD1, EIF1AD, ELL3, ELOA, ELP5, EME1, ENO2, EPHA2, ERAL1, ERCC6L, ERFE, ESAM, ESCO2, ESPL1, ETV3, ETV4, ETV5, EVI2B, EXO1, EXOC8, EXOSC2, EZH2,
FAIM2, FAM111B, FAM161A, FAM53C, FAM8A1, FANCB, FANCD2, FANCG, FANCI, FASN, FASTKD3, FASTKD5, FBXO45, FBXO5, FEM1C, FEN1, FGD6, FKBP14, FKBPL, FNDC11, FOSL1, FOXA1, FOXM1, FOXN2, FRMD8,
FSTL3, FUCA1, FUS, FXR2, FZD4, GAN, GAS2L3, GCA, GCC2, GDPD5, GDPGP1, GEN1, GFER, GFOD2, GINS3, GINS4, GJD3, GK5, GMNN, GPATCH11, GPBP1, GPER1, GPN2, GPR137, GPR176,
GPR3, GPRC5A, GPRIN1, GRM1, GRPR, GTF2E1, GTF3C5, H1-6, HASPIN, HAUS6, HDAC9, HDIP1, HELB, HELLS, HERC5, HES7, HILPDA, HIP1R, HIRIP3, HJURP, HMGA1, HMGB1, HMGB2, HMGB3, HMOX1,
HOXA1, HROB, HS3ST5, HSP90AA1, HSPA2, HSPB8, HSPH1, ICAM1, IER5, IFI44, IFI6, IFIH1, IFIT1, IFIT2, IFIT3, IFNAR1, IFNL2, IFNLR1, IFT56, IGFBP6, IGHMBP2, IL11, IL12A, IL23A, IL24,
IL27RA, IL32, IL6, IL7R, INCENP, INO80D, INTS5, IPPK, IQGAP3, IRGQ, ISG15, ISG20, ITGA5, ITGBL1, JMJD6, JOSD1, JPT1, KAT2A, KBTBD8, KCNJ12, KCNJ14, KCNK1, KCNN1, KCTD13, KCTD9,
KDM1A, KDM6A, KHDC1L, KHDC4, KIF11, KIF18A, KIF20A, KIF20B, KIF22, KIF23, KIF2C, KIF3C, KIFC1, KLC3, KLF4, KLHL11, KLHL15, KLHL23, KMT5A, KNL1, KPNA2, KPNA7, KRT14, KRT39, KRT7,
KRT81, KTI12, LAPTM5, LIF, LIM2, LIN54, LIPG, LRR1, LRRC8E, LRWD1, LSM11, LSM14B, LYPD5, MAB21L4, MAD2L1, MAFF, MAFG, MAFK, MAP1S, MAP2K1, MAP2K3, MAP3K14, MAP4K4, MARCKSL1, MARVELD3,
MASTL, MBD4, MCM10, MCM4, MCM7, MCM8, MED26, MED29, MELK, MEPCE, METTL3, MFAP1, MFSD12, MGME1, MIIP, MIS18A, MISP, MIURF, MKRN2, MND1, MOAP1, MOGAT2, MOXD1, MPZL2, MRPL10,
MRPL37, MRPL38, MRPL44, MRPL49, MRPL50, MSL1, MSX1, MSX2, MTBP, MTCH1, MTF2, MTFR2, MTNAP1, MTX3, MUC4, MXD1, MYBL1, MYBL2, MYEOV, MYSM1, N4BP3, NAA50, NAT8, NATD1, NCAPG,
NCAPG2, NCAPH, NCAPH2, NDC80, NEK2, NEMP1, NEURL3, NFATC2IP, NFE2L3, NFKB2, NFKBIA, NFKBIE, NFKBIZ, NID2, NIPAL1, NKRF, NOCT, NOLC1, NPPC, NPRL2, NR2C2AP, NR2F1, NR4A1, NR4A2, NR4A3,
NSUN5, NT5DC3, NTMT1, NUAK2, NUDC, NUDT15, NUDT4, NUP50, NUP62, NUS1, NUSAP1, OAS3, OASL, OCLN, OGFOD1, OGFR, OIP5, OR2AG2, ORC6, OSR2, PAQR3, PARD6B, PARP2, PBK, PCGF6,
PCLAF, PCNA, PDLIM2, PDLIM7, PEA15, PELP1, PGPEP1, PGRMC1, PHF1, PHF13, PHF19, PHLDA2, PI4KB, PIGW, PIP5K1A, PITHD1, PKMYT1, PLAUR, PLCXD2, PLEKHA3, PLEKHA4, PLEKHA8, PLK4, PM20D2, PMAIP1,
PNMA1, PNN, PNRC2, POC5, POLR1B, POLR2D, POLR3G, PPM1D, PPM1K, PPP1R15A, PPP1R15B, PPP1R18, PPP2R1B, PPY, PRMT5, PROSER1, PRPF4, PRPS1L1, PRR13, PRR18, PRR7, PSMC3IP, PTCD1, PTGER4, PTGS1,
PTMS, PTTG1, QTRT2, RAB2B, RAB33B, RAB35, RAB9B, RAC2, RAD18, RAD21, RAD51, RAD51AP1, RAD54L, RAET1L, RANBP6, RBAK-RBAKDN, RBBP6, RBM12B, RBM22, RBM48, RBMXL1, RCC1, RECQL, RECQL4, RELA,
RELB, RELT, RETREG3, RFC2, RFC3, RFC4, RFC5, RFPL1, RFWD3, RHBDD3, RHEBL1, RIGI, RIMS2, RLIG1, RMC1, RMDN3, RMI2, RNF114, RNF167, RNF168, RNF24, RNF25, RNF34, RNF40, RNPEP,
RNPS1, RO60, RPUSD2, RRM2, RRP1B, RTL10, RTL9, RTN4RL2, RUMY2, RUMY4, RUNDC1, RUSC1, RYR2, SAC3D1, SACK1D, SACK1G, SAMD9, SAR1A, SASS6, SAV1, SCAMP3, SCAMP5, SCML1, SCYL1, SDCBP,
SDE2, SDHAF1, SEC13, SELENOK, SENP3, SERPINB7, SERPINE2, SERTAD1, SF3A3, SF3B2, SF3B4, SFR1, SGO1, SH2D2A, SHCBP1, SIRPB2, SIRT7, SIX4, SKA1, SKA3, SKIL, SLBP, SLC20A1, SLC25A15, SLC25A21,
SLC25A25, SLC25A37, SLC25A45, SLC29A1, SLC41A1, SLC45A3, SLC66A1, SLC7A8, SLC8B1, SLCO4A1, SLU7, SMARCA5, SMIM13, SMNDC1, SMYD4, SNAPC1, SNIP1, SNRNP27, SOCS4, SOX5, SP4, SP6, SPAG1, SPAG5, SPATA2,
SPC24, SPC25, SPDL1, SPHK1, SPI1, SPICE1, SPINDOC, SPOCD1, SPRY4, SPTY2D1, SRF, ST14, STEAP4, STIL, STING1, STK4, STMN1, STX3, SUPT20H, SUPT7L, SUV39H1, SUV39H2, SUZ12, SWAP70, SYNGR3,
SYS1, TAF7, TARS2, TCEA2, TCOF1, TDRD7, TENT5A, TERF2, TERF2IP, TEX30, TGFBI, THAP2, TICRR, TIMM17A, TIMP1, TIPIN, TJP3, TK1, TM4SF19, TMC8, TMEM125, TMEM14A, TMEM156, TMEM158, TMEM170A,
TMEM219, TMEM243, TMEM51, TMPO, TNFAIP3, TNFAIP8L2-SCNM1, TNFRSF10A, TNFRSF10B, TNFSF13, TNIP1, TNKS2, TOB1, TOMM34, TOPBP1, TOR1AIP1, TOR1AIP2, TPRN, TPX2, TRAF1, TRAIP, TRIM26, TRIM59, TRIP13, TSPYL2, TSPYL4,
TSR1, TTK, TUBA1A, TUBA4A, TUBB2A, TUBB3, TUBB4B, TUBG1, TWNK, TYMS, TYSND1, UBE2B, UBE2C, UBE2S, UBE2T, UBN2, UBQLN4, UBR7, UHRF1, ULBP2, UNC13D, UPF3B, URGCP, USP1, USP11,
USP18, UTP3, VASP, VIM, VPS18, VRK1, VSTM1, WBP11, WBP2, WDR62, WDR76, WEE1, WHAMM, WRAP53, WRAP73, XRCC2, YIF1B, YOD1, YTHDF1, YWHAH, YY1AP1, ZBTB24, ZBTB39, ZBTB9, ZC3H12C,
ZC3HAV1, ZCCHC10, ZCCHC8, ZDHHC23, ZFPM1, ZKSCAN5, ZKSCAN8, ZNF107, ZNF121, ZNF142, ZNF165, ZNF174, ZNF23, ZNF234, ZNF267, ZNF281, ZNF286A, ZNF317, ZNF365, ZNF367, ZNF394, ZNF430, ZNF431, ZNF484, ZNF510,
ZNF512, ZNF530, ZNF550, ZNF551, ZNF574, ZNF670, ZNF684, ZNF689, ZNF697, ZNF699, ZNF706, ZNF721, ZNF749, ZNF766, ZNF805, ZNF860, ZNF92, ZWILCH, ZWINT

Down-regulated or lower (1160):
AARS1, AASS, ABCA13, ABCA3, ABCC4, ABTB3, ACACA, ACAD10, ACAD11, ACADSB, ACBD6, ACO1, ACO2, ACP3, ACSF2, ACSL3, ACSS2, ACTA2, ACY1, ADAM10, ADAM22, ADAM9, ADGRA3, ADGRF3, ADGRG6,
ADGRL3, ADGRV1, ADIRF, ADSS1, ADSS2, AGAP9, AGK, AGO4, AGPAT3, AGPAT4, AHCYL2, AIG1, AJUBA, AK1, AK4, ALCAM, ALDH3A2, ALDH3B1, ALDH3B2, ALDH6A1, ALG13, ALG8, ALG9, ALPK1, AMOT,
ANK3, ANKH, ANKMY1, ANKRD44, ANO10, ANP32A, ANTKMT, ANTXR1, ANXA8L1, AOPEP, AP2B1, AP3B1, APBB2, APLP2, APP, APPL2, ARB2A, ARFGEF1, ARFRP1, ARHGAP21, ARHGAP35, ARHGAP42, ARHGDIG, ARHGEF3, ARHGEF37,
ARHGEF4, ARHGEF9, ARID5B, ARL15, ARL4C, ARMH3, ARPIN-AP3S2, ASB13, ASCC3, ASPSCR1, ASS1, ATF6, ATG2B, ATG7, ATP11C, ATP2B1, ATP6AP2, ATP8B1, ATP9A, ATP9B, ATPSCKMT, ATRN, ATXN1, ATXN10, AUH,
AVEN, AVL9, B9D1, BABAM2, BACE1, BBOX1, BBS2, BBS9, BCAM, BCAS3, BCKDHB, BICDL2, BICRAL, BMP1, BMP7, BORCS5, BRCC3, BRWD1, BTBD2, BTN3A3, C1orf21, C1R, C1RL, C1S, C2CD5,
C4B, C5, C6orf120, CACHD1, CADPS, CAMK1D, CAMK2D, CAMKMT, CAPN1, CAPN2, CARMIL1, CARS1, CASD1, CASK, CASP1, CAV1, CAV2, CCDC192, CCDC85C, CCDC88C, CCDC91, CCM2, CCNY, CD109, CD248,
CD300A, CD46, CD47, CD9, CDC42BPA, CDC42SE1, CDC42SE2, CDH15, CDKAL1, CDKN2B, CDNF, CEBPD, CELF6, CEMIP2, CENPB, CEP41, CERS4, CERS6, CES2, CFAP73, CFI, CHCHD6, CHD6, CHD9, CHID1,
CHLSN, CHORDC1, CHPF, CHRM3, CHST11, CHST15, CHURC1, CHURC1-FNTB, CILK1, CIRBP, CLASP1, CLEC2D, CLIP1, CLIP4, CLMN, CLTCL1, CLYBL, CNDP2, CNTNAP3, CNTNAP3B, COBLL1, COG5, COG7, COL18A1, COL28A1,
COL4A5, COL5A2, COMT, COMTD1, COPG2, COPS7A, CORO2B, CPNE8, CPPED1, CREB5, CREG1, CRIP2, CROT, CRPPA, CRTAP, CSTPP1, CTBP2, CTDSP1, CTDSPL, CTIF, CTNND1, CTSC, CTSD, CTSH, CTSO,
CUEDC1, CUL3, CUX1, CXXC5, CYBRD1, CYFIP1, CZIB, DALRD3, DARS1, DARS2, DBNL, DCAKD, DCPS, DDIT4, DDOST, DDX10, DDX17, DECR2, DELE1, DENND1A, DENND2B, DENND6A, DGLUCY, DHCR24, DHFR2,
DHRS12, DIAPH2, DIPK1A, DIS3L2, DKK3, DLG1, DMAP1, DMXL1, DNAJB6, DNASE2, DOCK1, DOCK5, DOCK7, DOCK9, DOK7, DPH6, DPYD, DRC9, DRG2, DSC3, DSG2, DSG3, DST, DTD1, DYM,
DYNC1I1, DYNC2H1, DZIP3, EARS2, ECH1, ECHDC2, ECI1, EDIL3, EEF1D, EEF2, EEFSEC, EFNA1, EFNA5, EHBP1, EHF, EIF2S3, EIF4E3, EIF4G3, ELAPOR2, ELAVL1, ELOVL6, EMB, EML6, EMP2, ENC1,
ENDOD1, ENOSF1, ENOX2, ENTPD5, EPAS1, EPB41, EPB41L4B, EPHB2, EPRS1, EPS8L2, ERAP2, ERC1, ERGIC1, ERI3, ERLIN2, ERMARD, ERMP1, ERO1B, ERP27, ERP44, ERV3-1, ESD, ESRP1, ESYT2, ETS2,
EVL, EXOC2, EXOC4, EXOC6, EXOC6B, EXT1, EXT2, F2R, F8, FAAH2, FAF1, FAM120B, FAM13B, FAM149B1, FAM171A1, FAM227B, FAM53B, FARS2, FBLN1, FBXL17, FBXO2, FBXO9, FBXW4, FCHSD2, FGD4,
FGF1, FGFR2, FGGY, FIBCD1, FIG4, FITM2, FKBP10, FKBP9, FLOT2, FLRT2, FMNL2, FMNL3, FOXC1, FOXN3, FPGS, FPGT, FSIP2, FTH1, FTO, FXYD3, FZD1, GABRA3, GALK2, GALNT10, GALNT14,
GALNT15, GALNT2, GALNT3, GANAB, GAREM1, GARS1, GAS6, GBE1, GCSAM, GFM1, GGACT, GLB1, GLDN, GLUL, GLYAT, GM2A, GMDS, GNA12, GNAQ, GNB1, GOLGA1, GPAA1, GPC1, GPD1L, GPHN,
GPT2, GRAMD4, GRHL2, GRHPR, GSAP, GSDMD, GSDME, GSK3B, GTF2IRD2B, GXYLT2, H2AC6, HACD2, HADH, HADHA, HADHB, HEATR5B, HEMK1, HEXA, HFE, HGSNAT, HLA-A, HLA-F, HLCS, HMGCS1, HNRNPH1,
HOMER2, HRAS, HS2ST1, HSD17B4, HSP90B1, HSPA5, IARS1, ID1, ID3, IDH1, IFI16, IFITM3, IFT140, IFT27, IFT38, IFT70A, IFT81, IGFBP7, IKZF2, IL10RB, IL13RA1, IL1RAP, IL37, IL4R, IMMP2L,
IMPA2, INO80, INPP4B, INPP5A, INSR, INTS6L, INTS9, INVS, IQCK, IQGAP1, ITFG1, ITGA2, ITGA3, ITGA6, ITGAV, ITGB1, ITGB8, ITM2B, ITPR2, JAG1, JAK1, JARID2, JAZF1, JHY, JPH2,
JPT2, KATNIP, KAZN, KCNQ5, KCTD12, KCTD15, KDM4B, KDM4C, KIAA0319L, KIDINS220, KIF13A, KIF16B, KIFAP3, KLF10, KLF11, KLF12, KLF7, KLHDC8B, KLHL13, KLHL4, KLHL5, KMT5B, KRT15, KRT5, KRT80,
LAMC2, LAMP1, LAMP2, LARP4B, LASP1, LCN2, LDLRAD3, LEPROT, LETMD1, LGALS3BP, LGALS8, LGR4, LHPP, LIMK2, LITAF, LMBRD1, LONP1, LONP2, LOXL2, LOXL4, LRATD2, LRBA, LRP11, LRP12, LRPAP1,
LRPPRC, LRRC7, LTBP1, LTBP3, LY6D, LY6E, LYPD6B, LYRM9, LYST, LZTS1, MACROD1, MAD1L1, MAGT1, MAN1A2, MAN2A1, MAN2B1, MANBA, MANEAL, MAP2K2, MAP2K5, MAP3K5, MAP3K7, MAPK10, MAPK9, MAPKAP1,
MARCHF1, MARCHF6, MARCHF8, MARCKS, MARK3, MATN2, MBNL2, MBNL3, MBTPS2, MCCC1, MCTP2, MEAK7, MEIS2, METAP1D, METAP2, METRN, METTL16, METTL8, MFSD1, MIB2, MICU1, MID1IP1, MIMS2, MLYCD, MMAB,
MMP14, MOCOS, MON2, MORN1, MOSPD2, MPP7, MPZL1, MRAS, MROH7, MRRF, MSH3, MSI2, MSRB3, MTA1, MTG1, MTHFD1L, MTMR1, MTUS1, MVP, MYCBP2, MYO1B, MYO1D, MYO5A, MYO9A, MYOF,
MYZAP, N4BP2L2, NABP1, NADSYN1, NAGLU, NBAS, NCBP1, NCK2, NCKAP1, NCKAP5, NCOA1, NCOA2, NCOA3, NCOR1, NDRG3, NDUFA10, NEBL, NEDD4, NEK1, NEK6, NELL2, NEO1, NFIA, NGF, NHEJ1,
NHERF1, NHLRC1, NHLRC2, NHS, NIBAN1, NIPAL2, NIPSNAP1, NIPSNAP2, NLRP6, NME3, NMRK1, NOMO1, NOMO2, NOMO3, NOP53, NPHP4, NRP1, NT5C2, NT5DC1, NT5M, NTN4, NTPCR, NUBPL, NUCB1, NUCKS1,
NUDCD3, NUDT12, NUDT18, NUDT3, NUPR1, NXN, OGDH, OGT, OLFM4, OMA1, OS9, OSMR, OXA1L, OXCT1, P2RY2, P3H2, P4HA2, P4HB, P4HTM, PABIR1, PABPC1, PACS2, PAFAH1B1, PALMD, PAN3,
PARD3, PARD3B, PARN, PARP4, PARVA, PATJ, PATZ1, PBRM1, PBX1, PCBP2, PCDH10, PCDHB16, PCDHGA6, PCDHGA7, PCK2, PCMTD1, PCMTD2, PCNX2, PCOLCE2, PCYOX1, PDCD6IP, PDE4D, PDK3, PDLIM1, PDPK1,
PDPN, PDSS2, PEAK1, PEDS1, PEPD, PERP, PEX10, PEX14, PEX2, PEX7, PFKL, PFKP, PGAP2, PGAP3, PGLS, PGM1, PHC2, PHGDH, PHKB, PHLDA3, PHLDB2, PHPT1, PHYH, PHYKPL, PI4K2B,
PIGU, PIK3IP1, PITPNC1, PITRM1, PKN1, PKN2, PKNOX1, PKP4, PLB1, PLCB1, PLD3, PLEKHG1, PLEKHG4B, PLEKHH1, PLOD2, PLP2, PLPP1, PLXDC2, PMEPA1, PMM2, PMPCB, PMVK, POGLUT3, POLR3B, PPA2,
PPFIBP1, PPFIBP2, PPIP5K1, PPIP5K2, PPM1H, PPP1CB, PPP2R3A, PPP2R5C, PPP3CA, PREPL, PRG2, PRKAR1B, PRKCA, PRKCSH, PRKCZ, PRMT2, PRMT6, PRODH, PROS1, PRSS16, PRSS51, PRXL2A, PSAT1, PSD3, PSKH1,
PSMB10, PSMB8, PSME1, PTK2, PTK2B, PTPN11, PTPN13, PTPN18, PTPN3, PTPN4, PTPRA, PTPRG, PTPRK, PTPRM, PTPRU, PUDP, PYGB, PYGL, PYROXD1, QTMAN, QTRT1, R3HDM1, R3HDM2, RAB10, RAB26,
RAB27B, RAB30, RAB31, RAB40C, RAB4A, RAB7A, RABGAP1, RABGAP1L, RABL3, RABL6, RAG1, RALGPS1, RAPGEF1, RARG, RASA4B, RASAL2, RB1, RBBP8NL, RBCK1, RBL2, RBM19, RBM3, RBM39, RBM6, RBMS3,
RCBTB1, RDX, REEP5, REPS2, REXO2, RGS3, RHBDD1, RIMS3, RIN2, RIPK4, RMDN1, RNASE1, RNF103-CHMP3, RNF130, RNF135, RNGTT, ROGDI, RPL3, RPN2, RPS6KA3, RPS6KA5, RPTOR, RSRC1, RSU1, RTN3,
RUFY1, RUSF1, RXRA, SACK1B, SAMD12, SAMTOR, SAXO4, SBF2, SCAPER, SCARB1, SCARB2, SCD, SCGB1D1, SCN8A, SCNN1A, SCPEP1, SCRN2, SDC1, SECISBP2, SEL1L, SEL1L3, SEMA3C, SEMA3E, SEMA4A, SENP6,
SEPTIN10, SEPTIN11, SEPTIN9, SERGEF, SERINC2, SERPINB13, SESN2, SETBP1, SETD7, SETDB1, SFMBT2, SFTPA2, SGMS1, SGPL1, SH3BGRL, SH3BP4, SH3PXD2A, SH3PXD2B, SH3RF2, SHB, SIAE, SIL1, SIPA1L1, SKIC3, SLC13A3,
SLC19A1, SLC1A4, SLC1A5, SLC22A23, SLC23A1, SLC25A1, SLC25A6, SLC2A1, SLC2A4RG, SLC2A9, SLC30A9, SLC33A1, SLC33A2, SLC35D1, SLC35F5, SLC38A2, SLC39A11, SLC41A3, SLC44A1, SLC52A1, SLC66A3, SLC6A11, SLC7A1, SLC7A11, SLC7A5,
SLC9D1, SLCO3A1, SLTM, SMARCA1, SMARCC1, SMARCD3, SMIM14, SMIM7, SMYD3, SNAI2, SNCA, SNCG, SND1, SNN, SNRPN, SNX13, SNX19, SNX29, SORBS2, SORL1, SOX7, SP140L, SP8, SPATA17, SPATA20,
SPATS2L, SPECC1L, SPG11, SPIDR, SPNS1, SPPL3, SPTLC2, SQLE, SRD5A3, SREBF2, SRGAP2, SRPRA, SRSF1, SRSF5, SRSF6, SSBP3, ST3GAL1, ST3GAL3, ST6GALNAC2, STAU2, STC2, STEAP3, STIM1, STIM2, STK11IP,
STK24, STK39, STOX1, STOX2, STUB1, STX17, SUCLG2, SUGCT, SULF2, SUMF1, SUMF2, SYT1, SYT17, SYTL1, TACSTD2, TAF10, TAFAZZIN, TAGLN2, TANC1, TANGO6, TAOK3, TARBP1, TAX1BP3, TBC1D16, TBC1D2,
TBC1D22A, TBC1D32, TBC1D5, TBC1D8, TBCD, TBL1X, TBL1XR1, TCF12, TCF25, TCF7L2, TCTN1, TDRD3, TEAD1, TEAD2, TEF, TENM3, TFEB, THADA, THBS3, THRAP3, THSD4, TIA1, TIMP3, TKT, TLL2,
TLN2, TLR3, TM7SF2, TM9SF2, TMBIM4, TMC4, TMCO4, TMED10, TMEM106B, TMEM117, TMEM131, TMEM168, TMEM178B, TMEM18, TMEM250, TMEM254, TMEM255A, TMEM260, TMEM43, TMEM44, TMEM67, TMLHE, TMOD2, TMPRSS4, TMTC4,
TMX3, TNFRSF1A, TNFSF10, TNKS, TNNC1, TNNT3, TOM1L1, TOMM20, TOP1MT, TOP6BL, TOX2, TP63, TP73, TRAPPC11, TRAPPC9, TRIB3, TRIM22, TRIM29, TRIM37, TRIM44, TRIM6-TRIM34, TRIML1, TRIOBP, TRIQK, TRPC4AP,
TSEN2, TSNARE1, TSPAN1, TSPAN9, TTC14, TTC17, TTC23, TTC39B, TTC7B, TTLL1, TTLL10, TTR, TUBGCP2, TUBGCP5, TXNRD3, TYW1, TYW1B, UBE2K, UBE3B, UGGT2, UMAD1, UNC13B, UNC5B, UQCC2, USP34,
USP40, UST, UTRN, UXS1, VAC14, VAPB, VAV2, VAV3, VPS13B, VPS13C, VPS13D, VPS28, VPS36, VPS41, VPS8, VSNL1, VWA1, VWA8, WARS2, WASHC5, WBP1, WDFY2, WDR11, WDR13, WDR19,
WDR41, WDR7, WDR70, WDR72, WDR91, WLS, WNT10A, WNT4, WNT5B, WWC3, WWP1, WWP2, XPR1, XRRA1, XXYLT1, YARS1, YBX3, YTHDC2, YY1, ZFAT, ZFYVE9, ZKSCAN2, ZMYM2, ZMYM4, ZMYND11,
ZNF117, ZNF185, ZNF33B, ZNF362, ZNF407, ZNF449, ZNF638, ZNF750, ZNF76, ZNF862

Gene set: GSE229973 3 V 5 CISPLATIN HUMAN
Study: GSE229973
